Organism: Homo sapiens
Source: Enrichr library Sciplex Drug Perturbation Signatures 2025
Set type: genes differentially expressed after treatment with a drug or compound
Resource: https://jaspar.elixir.no/

Up-regulated or higher (498):
ABCC1, ABCC2, ABCG2, ABHD3, ACACA, ACACB, ACOT13, ACSL3, ACSL4, ACSS2, ACTG1, ACTN4, ACTR1A, ACYP2, ADAM23, AFF1, AFTPH, AGTPBP1, AHNAK, AHNAK2, AHSA1, AKR1B1, AKR1C1, AKR1C2, AKR1C3,
ALCAM, ALDH1A1, ALDH3A1, ALDH3B1, ANKLE2, ANKS1B, ANO10, AP2M1, APRT, ARHGAP32, ARMH1, ASAH1, ASPM, ATAD1, ATMIN, ATP6AP1, ATRAID, ATRX, ATXN10, AUTS2, BABAM2, BAG6, BBX, BCAS3, BICDL1,
BLTP1, BLVRA, BLVRB, BPTF, C1RL, CA12, CALD1, CALM2, CALR, CAMK1D, CAVIN1, CCAR1, CCDC88A, CCT3, CD24, CD63, CD81, CD99L2, CDIN1, CENPF, CERS6, CFDP1, CFH, CLCN7, CLIP1,
CLTA, CLU, CNTN1, COL4A3, CORO1B, COX4I1, COX5B, CPEB3, CTNNA2, CTSD, CTSL, CTSS, CUEDC1, CUL4B, CXCL5, CXXC1, CYB5B, CYFIP2, CYP20A1, CYRIB, CYTH3, DCBLD2, DENND4C, DEPDC5, DHCR24,
DHCR7, DIAPH2, DLG1, DMXL2, DNAH14, DNAJC3, DNM1, DNM3, DOCK10, DST, DTNB, ECH1, ECT2, EEF1A1, EGFR, EIF1, ELOB, ELOVL6, EMP3, ENO1, ENOSF1, ENOX2, EPB41, EPB41L4A, EPHX1,
EPRS1, ERC1, ERC2, ERG28, ESYT2, EXOC1, EXOC4, EXOC6B, EYA4, F2R, FADS2, FAM133B, FAM13B, FANCC, FASN, FBRSL1, FDFT1, FDPS, FER, FHIT, FKBP14, FMN1, FMNL2, FRMD5, FTCDNL1,
FTH1, FTL, G6PC3, GAA, GAB2, GALM, GALNT1, GAPDH, GBE1, GCLM, GCNT3, GGH, GLIS3, GM2A, GNAI1, GNPDA1, GOLGA4, GOLM2, GPBP1, GRIN2B, GRN, GSK3B, GTF2IRD1, H3-3B, HABP4,
HADHA, HERC4, HIF1A, HIP1, HM13, HMGCS1, HS1BP3, HSD17B12, HSD17B14, IDI1, IGF1R, IMMP2L, INSIG1, INVS, ITGB1, ITM2B, ITM2C, KAT6B, KATNBL1, KIAA0319, KIF16B, KIF3B, KIRREL1, KLHL29, KLHL5,
KNL1, KRT19, KRT81, KTN1, KYNU, LACTB2, LAMP2, LARP1, LASP1, LDLRAD3, LIMCH1, LIMS1, LMBR1, LOC112694756, LPIN1, LRBA, LRMDA, LRRC23, LTAP1, MACF1, MAML2, MAP1B, MAP3K5, MAP4K3, MAP7,
MARK3, MAVS, MCTP1, MCU, MEGF9, MEIOB, MELTF, METTL15, MFSD12, MGLL, MGST1, MIB1, MICU1, MKNK1, MLLT10, MMAB, MPG, MPZL1, MRPL13, MSI2, MSMO1, MTX2, MUSK, MYL6, MYO15B,
MYO1D, MYO6, MYO9A, NAGLU, NAV2, NBDY, NBEA, NCR3LG1, NDUFA1, NDUFB2, NDUFS8, NFAT5, NFE2L1, NOP53, NOTCH3, NPC2, NPTN, NQO1, NRCAM, NRG1, NSD2, NSDHL, NTN4, NUP133, NUP160,
OGDH, ORMDL1, OSBPL1A, OSBPL3, OSBPL8, OSGIN2, OXA1L, PABPC1, PACC1, PACS2, PALB2, PALLD, PALS2, PAPPA, PAPSS2, PARD3B, PCDHB11, PCDHB16, PCED1B, PCNX1, PCNX2, PCYOX1, PDE7B, PDIA6, PGRMC1,
PHC3, PHGDH, PIK3C2A, PKD1L2, PKM, PLAAT3, PLCH1, PLIN3, POGZ, POLR2L, POTEF, PPARGC1A, PPHLN1, PPM1H, PRDX1, PRDX5, PRKCH, PRRC2C, PRXL2A, PTBP1, PTEN, PTMS, PTPN11, PTPN21, PTPRA,
PTPRJ, R3HDM2, RAB11FIP5, RAB29, RAB3B, RAB6A, RABAC1, RABGAP1L, RAPH1, RBM20, RDH10, REPS1, RFX7, RHOQ, RNASEK, RNF145, RNF170, RNF220, RNF24, RNFT2, RPL12, RPL13A, RPL15, RPL28, RPL37,
RPL38, RPL6, RPL7A, RPL8, RPLP0, RPLP1, RPN2, RPP25, RPS11, RPS12, RPS16, RPS2, RPS21, RPS24, RPS27, RPS27A, RPS28, RPS4X, RPS5, RPS6, RPS8, RPSA, RRM1, RTN3, RTN4,
RTN4RL2, S100A4, SAMD12, SANBR, SCAP, SCARA5, SCD, SCN9A, SDC1, SEL1L3, SEMA3A, SERF2, SFMBT2, SFTPA2, SH3KBP1, SKAP1, SKIC3, SLC17A5, SLC19A1, SLC20A1, SLC2A6, SLC30A5, SLC35F5, SLC38A1, SLC38A6,
SLC6A6, SLC7A11, SLC7A2, SMAD2, SMC6, SMUG1, SMYD3, SNRNP70, SNX14, SNX8, SOAT2, SPIDR, SPTAN1, SPTBN1, SQLE, SQSTM1, SREBF2, SRRM2, STAT1, STIM1, STK33, STRBP, STT3B, STXBP1, SUZ12,
SVIL, SYNE2, SYNJ2BP, SYT1, TACC2, TAF12, TANC2, TANGO6, TAOK3, TARBP1, TBC1D5, TBCD, TC2N, THEM4, THSD4, TIMP1, TJP3, TKT, TLK1, TM4SF1, TM4SF20, TM7SF3, TMC5, TMEM123, TMEM135,
TMEM156, TMEM245, TMEM97, TMX4, TNRC6A, TOB1, TPI1, TPR, TRIB3, TSG101, TTC19, TTC28, TTC3, TUBA1A, TXNRD1, UBE2B, UBE2E2, UBL4A, UGDH, UGGT2, UIMC1, UNC5D, UST, VCL, VEGFB,
VPS13C, VPS41, VPS50, VPS72, VWA8, WASF2, WNT7B, WWOX, XPC, YAF2, YY1, ZBTB20, ZBTB38, ZC3H12C, ZC3H3, ZMYND8, ZNF146, ZNF367, ZNF37A, ZNF518A, ZNF704, ZRANB3, ZSWIM6

Down-regulated or lower (500):
AAGAB, ABCC3, ABCC4, ABHD2, ACBD3, ACOT9, ACTR2, ADAMTS10, ADCY9, ADD3, ADGRG6, ADPGK, AGAP1, AGO3, AGR2, AHI1, AKAP10, AKAP13, AKAP9, AKR1B10, ALDH7A1, ALG8, ANAPC5, ANKH, ANKRD17,
ANP32A, ANP32B, ANXA2, ANXA4, AOPEP, AP2B1, ARHGAP26, ARHGEF28, ARID4B, ARIH1, ARL4C, ASAP1, ASAP2, ASH1L, ASPH, ATE1, ATP1B1, ATXN2, B4GALT1, BAIAP2L1, BASP1, BAZ1A, BAZ1B, BAZ2A, BIRC6,
BMPR1B, BMPR2, BRCA1, BRD4, BRIP1, BTAF1, BTBD7, C5, CACNA1D, CACNA2D1, CALU, CAMK2D, CAPZB, CCDC12, CCDC57, CCM2, CD151, CDC27, CDK12, CDK13, CDK6, CEACAM6, CELF1, CEMIP2, CEP350,
CHD9, CLASP1, CLASP2, CLASRP, CMC1, CMIP, CNKSR2, CNOT1, CNOT4, CNTNAP3, CNTNAP3B, COA1, COMMD1, COPB1, COQ10B, CP, CPLX2, CPNE8, CSGALNACT1, CSNK2A2, CSPP1, CTBP2, CUL3, CUX1, CYP24A1,
DAPK1, DARS1, DCAF7, DENND1A, DHRS3, DHX34, DHX9, DIAPH1, DIP2B, DNAJC16, DNM2, DNMBP, DNMT3A, DNPEP, DOCK5, DPY19L1, EFCAB14, EFNA5, EFTUD2, EGLN1, EHBP1, EIF3A, EIF4G1, ELF2, ELF3,
EML4, EPAS1, ERBIN, ERRFI1, ETFA, EXT1, EZR, FAF1, FAF2, FAM107B, FAM168A, FANCA, FARSB, FAU, FBXL20, FBXL4, FBXO11, FBXO17, FBXW7, FCHSD2, FGA, FGB, FGD6, FGG, FILIP1,
FN1, FNDC3B, FOSL1, FOXK1, FOXP1, FTO, GALNT10, GALNT15, GCLC, GCN1, GGNBP2, GLG1, GMDS, GNA12, GNAQ, GNB1, GON4L, GPATCH8, GPC6, GPCPD1, GPRC5A, GPX2, GRAMD1A, GRAMD1B, GRB14,
GSPT1, GSR, GTF2I, GXYLT1, HACD2, HDAC8, HEATR1, HELZ, HGD, HIPK2, HNRNPA2B1, HNRNPC, HNRNPU, HOMER2, HOOK3, HP1BP3, HSP90AB1, HSPA5, HSPA9, HSPD1, IER3, IFT88, IGSF1, IGSF11, INTS9,
IP6K2, IPO7, IPO9, IQGAP2, ITGAV, ITGB4, ITGB5, ITSN2, JMJD1C, JPT1, JUP, KATNIP, KDM5A, KHDC4, KIAA0319L, KIF13A, KIF21A, KLF5, KMT2C, KMT5B, KPNA6, KRT8, LARGE1, LCLAT1, LDLRAD4,
LGR4, LIMD1, LIN9, LMNA, LMNB2, LPGAT1, LPP, LRRK1, LSM14A, LTBP1, LUC7L3, MAML3, MAP3K14, MAP3K2, MAP3K20, MAPK6, MDM2, MED13, MED13L, METTL16, MIA2, MKI67, MPHOSPH9, MRPS27, MRTFA,
MTCL1, MTHFD1L, MTUS1, MUC5AC, MUC5B, MYADM, MYO10, MYO18A, MYO19, MYO1E, MZF1, N4BP1, NCOR1, NECTIN2, NEDD9, NFIA, NFIB, NHSL1, NIPBL, NLK, NOP58, NOSTRIN, NPAS2, NPEPPS, NPLOC4,
NPM1, NR1D2, NR2F2, NR3C1, NRDC, NRP1, NRP2, NSMCE2, NUCB1, NUFIP2, NUMB, NUP98, NVL, OGA, OLA1, OPHN1, OSBPL10, OSBPL9, P3H4, PACS1, PACSIN2, PAFAH1B1, PARD3, PARN, PBX1,
PCDH9, PCNX4, PCSK5, PDCD11, PDE10A, PDE3A, PDE4B, PDE4D, PDE7A, PDE8A, PDLIM5, PDXK, PFN1, PGM2L1, PHIP, PHKA2, PIK3C2B, PKP4, PLCB1, PLEKHA6, PLEKHH2, PMEPA1, PNISR, POC1B, POLA1,
POLK, POLR1A, PPIB, PPP1R12A, PPP2CB, PPP2R2A, PPP3CA, PPP6R3, PRIM2, PRKCA, PRKCE, PRPF3, PRPF40A, PRPF8, PSD3, PSMD12, PSMD7, PTGR1, PTK2, PTPN12, PTPRK, PTPRM, PUM3, PXDN, QRICH1,
RAB10, RAB1A, RABEPK, RAD23B, RANBP10, RAP1B, RAP1GAP2, RARRES1, RASA2, RBFOX3, RBM3, RBM6, RC3H2, RHOBTB1, RHPN2, RND1, RNF111, RNF213, ROBO1, RPAP2, RPRD2, RPS6KB1, RPTOR, RRBP1, RSF1,
SAPCD2, SCAF11, SCAMP2, SEC13, SEC23IP, SEC24A, SEMA3C, SENP6, SEPTIN6, SEPTIN9, SETBP1, SETD2, SETD5, SETX, SFSWAP, SFXN1, SFXN5, SIDT1, SIPA1L3, SKIL, SLC12A2, SLC16A5, SLC22A3, SLC25A2, SLC25A43,
SLC2A1, SLC35D2, SLC35F3, SLC6A4, SLC7A5, SLMAP, SLTM, SMAD3, SMAD6, SMC1A, SMC5, SNRNP200, SOX4, SP3, SPAG9, SPATS2, SPATS2L, SPICE1, SPRED2, SRGAP1, SRPK1, SRSF11, SRSF4, SSH1, ST3GAL3,
ST6GAL2, ST8SIA4, STAT3, STK24, STRN3, SUMO2, SYNCRIP, SYNGR2, TANC1, TANK, TASOR2, TAX1BP1, TBC1D8, TBL1X, TCF12, TCF25, TFCP2, TFPI, TGFBR2, THADA, TM4SF4, TMED10, TMOD3, TNFRSF10B, TNRC18,
TNRC6B, TNS3, TOR1AIP2, TP63, TPM4, TRAF3, TRIP12, TSPAN14, TUBB, TUT4, U2SURP, UBA2, UBAP2, UBE2D2, UBE2G1, UBE2K, UBE3C, UCK2, UNC13B, UNK, USP22, USP3, USP32, UTP6, VEZT,
VMP1, VPS13B, VRK3, VTI1A, WDR20, WDR33, WDR35, WDR43, WWP1, WWTR1, XPO6, YBX3, YWHAQ, ZCCHC7, ZFAND3, ZFP36L2, ZFR, ZMAT4, ZMYM2, ZNF121, ZNF148, ZNF207, ZNF33A, ZNF407, ZZEF1

Gene set: A549 NINTEDANIB 10UM 24H
